Gene set: BRD-K49010888_-666_MCF7_6.0_h_10.0_um
Species: Homo sapiens
Database: Harmonizome dataset LINCS L1000 CMAP Signatures of Differentially Expressed Genes for Small Molecules
Set type: small molecule perturbation
Association: gene-small molecule associations by differential expression of gene following small molecule perturbation
Measurement: gene expression by L1000 assay

Increased expression (148):
- ICAM2 (intercellular adhesion molecule 2)
- LXN (latexin)
- PCK2 (phosphoenolpyruvate carboxykinase 2, mitochondrial)
- CHST15 (carbohydrate sulfotransferase 15)
- RAC2 (Rac family small GTPase 2)
- FHL1 (four and a half LIM domains 1)
- EDNRA (endothelin receptor type A)
- VAMP1 (vesicle associated membrane protein 1)
- ISG20 (interferon stimulated exonuclease gene 20)
- DOK5 (docking protein 5)
- CEMIP (cell migration inducing hyaluronidase 1)
- SLC16A4 (solute carrier family 16 member 4)
- SCD (stearoyl-CoA desaturase)
- MYRF (myelin regulatory factor)
- TNNT1 (troponin T1, slow skeletal type)
- SLC2A5 (solute carrier family 2 member 5)
- HERPUD1 (homocysteine inducible ER protein with ubiquitin like domain 1)
- TM4SF1 (transmembrane 4 L six family member 1)
- SEL1L3 (SEL1L family member 3)
- MCAM (melanoma cell adhesion molecule)
- CHAC1 (ChaC glutathione specific gamma-glutamylcyclotransferase 1)
- COXFA4L2 (cytochrome c oxidase hypoxia associated subunit FA4L2)
- CDKN1A (cyclin dependent kinase inhibitor 1A)
- SCGB2A1 (secretoglobin family 2A member 1)
- TMEM100 (transmembrane protein 100)
- ELOVL6 (ELOVL fatty acid elongase 6)
- VSIG4 (V-set and immunoglobulin domain containing 4)
- SCNN1A (sodium channel epithelial 1 subunit alpha)
- MGP (matrix Gla protein)
- IFI27 (interferon alpha inducible protein 27)
- 1060P11.3
- ANXA4 (annexin A4)
- SRGN (serglycin)
- ADGRE5 (adhesion G protein-coupled receptor E5)
- SLC67A1 (solute carrier family 67 member 1)
- PRAME (PRAME nuclear receptor transcriptional regulator)
- CYP1B1 (cytochrome P450 family 1 subfamily B member 1)
- FCGRT (Fc gamma receptor and transporter)
- ATF3 (activating transcription factor 3)
- IER3 (immediate early response 3)
- ABCG2 (ATP binding cassette subfamily G member 2 (JR blood group))
- SPAG4 (sperm associated antigen 4)
- MMP7 (matrix metallopeptidase 7)
- SST (somatostatin)
- RGS2 (regulator of G protein signaling 2)
- LEF1 (lymphoid enhancer binding factor 1)
- DDIT3 (DNA damage inducible transcript 3)
- TIMP1 (TIMP metallopeptidase inhibitor 1)
- FKBP14 (FKBP prolyl isomerase 14)
- GDF15 (growth differentiation factor 15)
- VEGFA (vascular endothelial growth factor A)
- TMEM176A (transmembrane protein 176A)
- CD163 (CD163 molecule)
- NUPR1 (nuclear protein 1, transcriptional regulator)
- PLA2G2A (phospholipase A2 group IIA)
- VAV3 (vav guanine nucleotide exchange factor 3)
- ALOX5 (arachidonate 5-lipoxygenase)
- TSPAN7 (tetraspanin 7)
- GSDMB (gasdermin B)
- TSC22D3 (TSC22 domain family member 3)
- EIF5A (eukaryotic translation initiation factor 5A)
- PDE4B (phosphodiesterase 4B)
- PENK (proenkephalin)
- GLRX (glutaredoxin)
- SORL1 (sortilin related receptor 1)
- HSPA6 (heat shock protein family A (Hsp70) member 6)
- SAT1 (spermidine/spermine N1-acetyltransferase 1)
- NPTX2 (neuronal pentraxin 2)
- YBX3 (Y-box binding protein 3)
- ANO1 (anoctamin 1)
- CFI (complement factor I)
- DYRK3 (dual specificity tyrosine phosphorylation regulated kinase 3)
- ASNS (asparagine synthetase (glutamine-hydrolyzing))
- DCN (decorin)
- PTN (pleiotrophin)
- NEFH (neurofilament heavy chain)
- SLC7A11 (solute carrier family 7 member 11)
- TMEM45A (transmembrane protein 45A)
- WASF1 (WASP family member 1)
- H1-0 (H1.0 linker histone)
- PAPSS2 (3'-phosphoadenosine 5'-phosphosulfate synthase 2)
- SCG5 (secretogranin V)
- ABCC3 (ATP binding cassette subfamily C member 3)
- NNMT (nicotinamide N-methyltransferase)
- VAMP8 (vesicle associated membrane protein 8)
- HMOX1 (heme oxygenase 1)
- UCP2 (uncoupling protein 2)
- GALNT6 (polypeptide N-acetylgalactosaminyltransferase 6)
- CD24 (CD24 molecule)
- ARG2 (arginase 2)
- IL32 (interleukin 32)
- NLGN4X (neuroligin 4 X-linked)
- SLC25A14 (solute carrier family 25 member 14)
- CRABP2 (cellular retinoic acid binding protein 2)
- CTSZ (cathepsin Z)
- RHOB (ras homolog family member B)
- ROBO1 (roundabout guidance receptor 1)
- QPRT (quinolinate phosphoribosyltransferase)
- RGCC (regulator of cell cycle)
- TGFBI (transforming growth factor beta induced)
- TRIB3 (tribbles pseudokinase 3)
- GAP43 (growth associated protein 43)
- SIDT2 (SID1 transmembrane family member 2)
- ITM2C (integral membrane protein 2C)
- RND3 (Rho family GTPase 3)
- COL1A2 (collagen type I alpha 2 chain)
- EFNA1 (ephrin A1)
- ALDH1A1 (aldehyde dehydrogenase 1 family member A1)
- LGALS1 (galectin 1)
- DEPP1 (DEPP autophagy regulator 1)
- PTGIS (prostaglandin I2 synthase)
- SERPINA3 (serpin family A member 3)
- IDH2 (isocitrate dehydrogenase (NADP(+)) 2)
- SCRG1 (stimulator of chondrogenesis 1)
- MATN2 (matrilin 2)
- GFPT1 (glutamine--fructose-6-phosphate transaminase 1)
- STMN2 (stathmin 2)
- IFITM1 (interferon induced transmembrane protein 1)
- INSIG1 (insulin induced gene 1)
- THBS2 (thrombospondin 2)
- DDIT4 (DNA damage inducible transcript 4)
- KDELR3 (KDEL endoplasmic reticulum protein retention receptor 3)
- MLF1 (myeloid leukemia factor 1)
- CFB (complement factor B)
- S100P (S100 calcium binding protein P)
- SLC2A6 (solute carrier family 2 member 6)
- RUBCNL (rubicon like autophagy enhancer)
- ASS1 (argininosuccinate synthase 1)
- TNFAIP3 (TNF alpha induced protein 3)
- COL14A1 (collagen type XIV alpha 1 chain)
- PLIN2 (perilipin 2)
- TPD52L1 (TPD52 like 1)
- FRZB (frizzled related protein)
- KRT19 (keratin 19)
- MMP10 (matrix metallopeptidase 10)
- CCN2 (cellular communication network factor 2)
- SOX9 (SRY-box transcription factor 9)
- MMD (monocyte to macrophage differentiation associated)
- MLLT11 (MLLT11 transcription factor 7 cofactor)
- KRT23 (keratin 23)
- AREG (amphiregulin)
- CHI3L1 (chitinase 3 like 1)
- OSBPL10 (oxysterol binding protein like 10)
- WIF1 (Wnt inhibitory factor 1)
- CRIP1 (cysteine rich protein 1)
- TFRC (transferrin receptor)
- CCL20 (C-C motif chemokine ligand 20)
- MSMO1 (methylsterol monooxygenase 1)

Decreased expression (46):
SPINK2 FABP5 PPIF PODXL MAP2K3 PRKCD IRS2 CTSG CCND1 LRFN4 SRSF2 LSM7 CDC25A S100A2 MYBL1 SLC27A2 ZCCHC2 TLR4 SPINK1 ABHD17A PURA COL4A5 AIM2 CCL5 ADO
MBP HMG20B TMEM109 GOLM1 CXCL13 SERPINB2 MARCKS AK4 NOP16 CA2 FOSL1 SPRR1B CRISP3 MFSD12 BLCAP RRS1 LMNB2 RPP38 SERPINB3 GRWD1 POLG2
